Gene set: ATF7IP2
Organism: Homo sapiens
Source: Harmonizome dataset CM4AI KOLF21J CRISPRi Gene Perturbation Atlas
Set type: gene perturbation
Association: gene-gene perturbation associations by differential expression of gene A following perturbation of gene B
Measurement: gene expression by RNA-seq
activating transcription factor 7 interacting protein 2.  (NCBI Entrez Gene Database, 80063)

Increased expression (233):
RGS9BP UGT1A8 PCDHB7 PCDHB1 GPR151 HES7 OR10A6 OSR2 AADACL4 KCNJ9 KCNJ4 TRIM15 SERPINA10 OR1I1 GRXCR1 PRB1 SLC22A16 PLVAP CFHR3 NKAPL LRRD1 EQTN SLC6A2 WDR87 ASB12
TLX3 NPIPA8 MISP KRT72 B3GNT8 B3GNT6 PRDM13 PTGS1 KCNU1 EPHB3 SGCG PNOC LONRF3 PKD2L1 NEU4 RPE65 SSTR5 DIRAS2 PBOV1 UBE2U BSX NOTUM C3orf22 C1orf146 FGF4
LOC124906892 MPIG6B CFAP157 GUCY1A1 DERPC SELE AVPR1A RD3 STMN4 ASB11 SMLR1 H2AC1 STPG3 ARMH2 LOC124900192 COXFA4L3 OR9H1 ACKR5 WASH8P PRRT1B CIMAP1D SMIM43 POU2AF2 EZHIP TMPRSS7
TMPRSS6 TLR7 CXCL16 MEOX1 ANXA10 FCGR2B THPO PTGDR2 NKX2-2 ZNF436 IL36G AWAT1 SLC45A2 MS4A13 SAG TTR UGT2B7 HTR3C ABCA8 CSAG3 WNT9B LRRC72 VCX3B PLB1 LOC390937
CCDC154 CALHM1 F2RL2 SERINC4 ALDH3B2 PCDHGA3 APBB1IP NUPR1 RGCC LRRK2 WFDC9 PTGIR ANKRD60 FNDC9 LRRC43 CLIC3 EDN3 LCNL1 AMIGO1 CST1 BTNL3 KRT222 EPHA10 KCNV1 RSAD2
CASQ2 ARHGAP40 GJB6 CXorf58 TRIML1 BTG4 GOLGA8K GOLGA8H GOLGA8N OPTC TSPAN19 EIF4E1B TPPP2 NT5DC4 HTR1B CTSS CSDC2 MYH7B CSF1R HMGB4 DEFB135 GCNT3 LIMS3 SLFN12L TRPM8
C9orf57 IFITM10 CLCA1 SLC38A11 FAM25G TMPRSS12 NUTM2B TGM2 ST18 PSMA8 OR51I2 CCDC166 KRT3 CCDC83 PODN EBI3 SLC51B MAGEB17 PITX2 IRX6 ZC3H11B CPTP GALNT15 CMPK2 HGF
SACK1A IPPK ACVR2B ZNF91 FAM86B2 BICDL1 SGPP2 FBXL22 ANGPTL7 CD1D CLPSL1 SYCP1 SCT LDLRAD2 PGM3 RAI14 PANK2 ZNF85 CTSZ KLHL11 ZNF367 TTC9C CCDC144A GALNT7 HELZ2
SNX32 HECTD4 PLEKHG1 FNIP2 INKA2 BFSP1 RBM48 CYP26A1 SPATA22 TFPT PSMF1 CAMK2B IGIP LSMEM2 CDCA7 PCNX4 ASXL3 GRAMD1B WDR20 LRRC2 ZNF20 ARHGEF40 TAS2R4 ZNF79 DUS1L
SPDYE3 NCOA2 TMEM116 BAALC ZNF358 ATP8B2 NCALD LRRN1

Decreased expression (107):
- FRMD1 (FERM domain containing 1)
- OAF (out at first homolog)
- MSX1 (msh homeobox 1)
- TMIE (transmembrane inner ear)
- MROH5 (maestro heat like repeat family member 5 (gene/pseudogene))
- IZUMO4 (IZUMO family member 4)
- C17orf78 (chromosome 17 open reading frame 78)
- GRM2 (glutamate metabotropic receptor 2)
- NKX3-1 (NK3 homeobox 1)
- HNF4A (hepatocyte nuclear factor 4 alpha)
- ADH4 (alcohol dehydrogenase 4 (class II), pi polypeptide)
- FER1L6 (fer-1 like family member 6)
- OXTR (oxytocin receptor)
- CA9 (carbonic anhydrase 9)
- ROBO4 (roundabout guidance receptor 4)
- MSC (musculin)
- PAX7 (paired box 7)
- LRRC56 (leucine rich repeat containing 56)
- ICAM5 (intercellular adhesion molecule 5)
- SPEF2 (sperm flagellar and cilia associated 2)
- HES3 (hes family bHLH transcription factor 3)
- MYOCOS (myocilin opposite strand)
- IGSF6 (immunoglobulin superfamily member 6)
- MXRA5 (matrix remodeling associated 5)
- PRICKLE4 (prickle planar cell polarity protein 4)
- SLC38A8 (solute carrier family 38 member 8)
- SERPINB4 (serpin family B member 4)
- CFAP141 (cilia and flagella associated protein 141)
- LRRC36 (leucine rich repeat containing 36)
- FAM151A (family with sequence similarity 151 member A)
- NLRP14 (NLR family pyrin domain containing 14)
- ETV3L (ETS variant transcription factor 3 like)
- ONECUT1 (one cut homeobox 1)
- CALR3 (calreticulin 3)
- SPATA32 (spermatogenesis associated 32)
- SYNM (synemin)
- NOL3 (nucleolar protein 3)
- TEN1 (TEN1 subunit of CST complex)
- RNF19B (ring finger protein 19B)
- CDK3 (cyclin dependent kinase 3)
- TUBGCP6 (tubulin gamma complex component 6)
- NHSL2 (NHS like 2)
- SRP54 (signal recognition particle 54)
- BORA (BORA aurora kinase A activator)
- SET (SET nuclear proto-oncogene)
- CLNS1A (chloride nucleotide-sensitive channel 1A)
- NME2 (NME/NM23 nucleoside diphosphate kinase 2)
- C2orf76 (chromosome 2 open reading frame 76)
- NUDT4 (nudix hydrolase 4)
- PEX11G (peroxisomal biogenesis factor 11 gamma)
- SYNDIG1L (synapse differentiation inducing 1 like)
- COX8A (cytochrome c oxidase subunit 8A)
- LTB4R (leukotriene B4 receptor)
- USP48 (ubiquitin specific peptidase 48)
- HPN (hepsin)
- GLUL (glutamate-ammonia ligase)
- TFPI2 (tissue factor pathway inhibitor 2)
- RPS8 (ribosomal protein S8)
- PF4 (platelet factor 4)
- HLA-DMA (major histocompatibility complex, class II, DM alpha)
- THAP10 (THAP domain containing 10)
- ATF7IP2 (activating transcription factor 7 interacting protein 2)
- MED22 (mediator complex subunit 22)
- NME8 (NME/NM23 family member 8)
- TMEM190 (transmembrane protein 190)
- ACOX2 (acyl-CoA oxidase 2)
- FBP1 (fructose-bisphosphatase 1)
- CAPZB (capping actin protein of muscle Z-line subunit beta)
- SLC12A1 (solute carrier family 12 member 1)
- DAND5 (DAN domain BMP antagonist family member 5)
- UFSP1 (UFM1 specific peptidase 1)
- FAM110D (family with sequence similarity 110 member D)
- ARHGAP45 (Rho GTPase activating protein 45)
- PXDNL (peroxidasin like)
- EIF1 (eukaryotic translation initiation factor 1)
- DYNC1LI2 (dynein cytoplasmic 1 light intermediate chain 2)
- RPL17 (ribosomal protein L17)
- PDS5A (PDS5 cohesin associated factor A)
- NIF3L1 (NGG1 interacting factor 3 like 1)
- GNPAT (glyceronephosphate O-acyltransferase)
- SLX4IP (SLX4 interacting protein)
- EIF4A3 (eukaryotic translation initiation factor 4A3)
- PIK3R4 (phosphoinositide-3-kinase regulatory subunit 4)
- SPATA2L (spermatogenesis associated 2 like)
- ZNF609 (zinc finger protein 609)
- AGO1 (argonaute RISC component 1)
- SLC1A2 (solute carrier family 1 member 2)
- TMEM278 (transmembrane protein 278)
- SNCA (synuclein alpha)
- PKIB (cAMP-dependent protein kinase inhibitor beta)
- TRIM27 (tripartite motif containing 27)
- EIF2B1 (eukaryotic translation initiation factor 2B subunit alpha)
- VIM (vimentin)
- TMSB15B (thymosin beta 15B)
- PRMT8 (protein arginine methyltransferase 8)
- ARV1 (ARV1 fatty acid homeostasis modulator)
- FUNDC2 (FUN14 domain containing 2)
- NDUFV1 (NADH:ubiquinone oxidoreductase core subunit V1)
- SMG5 (SMG5 nonsense mediated mRNA decay factor)
- CS (citrate synthase)
- NTMT1 (N-terminal Xaa-Pro-Lys N-methyltransferase 1)
- TTC38 (tetratricopeptide repeat domain 38)
- RGL1 (ral guanine nucleotide dissociation stimulator like 1)
- ZNF260 (zinc finger protein 260)
- BCL2L2 (BCL2 like 2)
- LIF (LIF interleukin 6 family cytokine)
- GP1BA (glycoprotein Ib platelet subunit alpha)
